Organism: Homo sapiens
Source: Enrichr library HDSigDB Human 2021
Set type: gene signatures collected for Huntington's disease research
Resource: https://www.hdinhd.org/

Genes (185):
ABCF2, ABCF2-H2BK1, ACVR2A, AFTPH, ALG13, AP3M2, ARL13B, ARMCX2, ARPC5, ASB7, ATCAY, ATL1, BBS7, BCL11A, BZW2, CAPN7, CCDC43, CCNL1, CCT2, CCT4, CCT5, CCT6A, CDO1, CLBA1, CLIC6,
COMMD2, COPB1, CUL2, DCAF10, DCAF12L1, DCAF12L2, DCUN1D4, DDX21, DDX5, DLG1, DSEL, DYNC1I2, DYRK1A, EED, EEF1E1, EIF1B, EMX2, ENTPD4, ETS2, EXOG, FAM114A2, FAM161B, FARSB, FBXL5, FBXO34,
FYTTD1, G3BP2, GABRB3, GABRG2, GAP43, GDA, GPM6A, GSPT2, HARS1, HDAC2, HSF2, INTS14, INTS6, ISOC1, JAZF1, KANTR, KBTBD7, KHDRBS2, KIAA0825, KLHL7, KLHL9, KPNA3, KPNA4, KRR1, L2HGDH,
LGI1, LIPG, LMAN2L, LRP12, LRRC4, LRRC41, MARCKS, MINPP1, MIR3064, NAA30, NAA35, NAP1L3, NECAP1, NEURL1B, NKAP, NOP16, NOPCHAP1, NUDT10, NUDT11, OBI1, ORC2, OTUD1, PA2G4, PDCD4, PDGFC,
PGRMC1, PHTF1, PIM2, POLR3F, PPID, PPP2R2B, PRKACB, PRKAR1A, PRPS1, PSPC1, PTPN9, PTPRR, PVR, RAB1A, RAB39B, RABIF, RAI2, RAP2C, RBM39, RBMX, RIOK3, RNF139, RNF168, RPL7L1, RRN3,
RRN3P2, RTL6, SAP30, SCN3B, SENP7, SERBP1, SLAIN2, SLC2A14, SLC2A3, SLC37A3, SLITRK5, SMARCA1, SMG8, SMURF2, SNX16, SNX7, SSX2IP, ST7, ST7L, STRN3, SUV39H2, SUZ12, SVOP, TBC1D25, TBPL1,
TCP1, THNSL1, THOC2, TM9SF2, TMCO5A, TMEM35A, TMEM68, TOPORS, TRIM32, TTC9C, UBA2, UBE2H, UBE2W, ULK2, USP39, VOPP1, VPS35, VPS45, WDR36, WDR43, WDR44, WRNIP1, XK, ZBTB6, ZMPSTE24,
ZNF184, ZNF207, ZNF248, ZNF260, ZNF585A, ZNF585B, ZNF607, ZNF655, ZNF780A, ZNF780B

Set: Striatum RNA M10 Module (Purple) PMID26900923
Study: PMID:26900923
